CPC006 HEC108 6H-ag14361-25.0
Homo sapiens, Enrichr library LINCS L1000 Chem Pert

Set type: genes differentially expressed after treatment with a drug or compound
Resource: https://clue.io/

Up-regulated or higher (107):
- ABAT (4-aminobutyrate aminotransferase)
- ABCA5 (ATP binding cassette subfamily A member 5)
- ABCF3 (ATP binding cassette subfamily F member 3)
- ABHD6 (abhydrolase domain containing 6, acylglycerol lipase)
- ACSF2 (acyl-CoA synthetase family member 2)
- ADSL (adenylosuccinate lyase)
- AHCYL2 (adenosylhomocysteinase like 2)
- AKAP9 (A-kinase anchoring protein 9)
- AKIRIN2-AS1
- AKR1A1 (aldo-keto reductase family 1 member A1)
- ALDH3A2 (aldehyde dehydrogenase 3 family member A2)
- APOA1 (apolipoprotein A1)
- ARHGAP32 (Rho GTPase activating protein 32)
- ASAP2 (ArfGAP with SH3 domain, ankyrin repeat and PH domain 2)
- ASMTL (acetylserotonin O-methyltransferase like)
- ATP2B1 (ATPase plasma membrane Ca2+ transporting 1)
- ATRX (ATRX chromatin remodeler)
- ATXN10 (ataxin 10)
- AZI2 (5-azacytidine induced 2)
- BBIP1 (BBSome interacting protein 1)
- BCL2L10 (BCL2 like 10)
- BTBD7 (BTB domain containing 7)
- C2orf72 (chromosome 2 open reading frame 72)
- CAPN10 (calpain 10)
- CAPN6 (calpain 6)
- CCL5 (C-C motif chemokine ligand 5)
- CD164 (CD164 molecule)
- CDC14A (cell division cycle 14A)
- CDC45 (cell division cycle 45)
- CDK16 (cyclin dependent kinase 16)
- CEP68 (centrosomal protein 68)
- CHD8 (chromodomain helicase DNA binding protein 8)
- CLCNKB (chloride voltage-gated channel Kb)
- CLU (clusterin)
- CNOT7 (CCR4-NOT transcription complex subunit 7)
- COCH (cochlin)
- CST6 (cystatin E/M)
- CTBP2 (C-terminal binding protein 2)
- DCAF6 (DDB1 and CUL4 associated factor 6)
- DNAJC6 (DnaJ heat shock protein family (Hsp40) member C6)
- DPF2 (double PHD fingers 2)
- DPT (dermatopontin)
- DRAM1 (DNA damage regulated autophagy modulator 1)
- DRD1 (dopamine receptor D1)
- DTNA (dystrobrevin alpha)
- EHMT1 (euchromatic histone lysine methyltransferase 1)
- EIF5A (eukaryotic translation initiation factor 5A)
- EPS8L2 (EPS8 signaling adaptor L2)
- FAM131B (family with sequence similarity 131 member B)
- FAM135A (family with sequence similarity 135 member A)
- FYN (FYN proto-oncogene, Src family tyrosine kinase)
- GPR22 (G protein-coupled receptor 22)
- HACL2 (2-hydroxyacyl-CoA lyase 2)
- HAVCR1 (hepatitis A virus cellular receptor 1)
- HEMK1 (HemK methyltransferase 1, mitochondrial release factors N(5)-glutamine)
- HMGCS1 (3-hydroxy-3-methylglutaryl-CoA synthase 1)
- HNRNPA3 (heterogeneous nuclear ribonucleoprotein A3)
- HOOK2 (hook microtubule tethering protein 2)
- HSPG2 (heparan sulfate proteoglycan 2)
- HUNK (hormonally up-regulated Neu-associated kinase)
- HUS1 (HUS1 checkpoint clamp component)
- ICA1 (islet cell autoantigen 1)
- IDH3A (isocitrate dehydrogenase (NAD(+)) 3 catalytic subunit alpha)
- IER3IP1 (immediate early response 3 interacting protein 1)
- IGFALS (insulin like growth factor binding protein acid labile subunit)
- IL22RA1 (interleukin 22 receptor subunit alpha 1)
- INHBE (inhibin subunit beta E)
- INPP5D (inositol polyphosphate-5-phosphatase D)
- ITGB5 (integrin subunit beta 5)
- JPT2 (Jupiter microtubule associated homolog 2)
- JUN (Jun proto-oncogene, AP-1 transcription factor subunit)
- KCND3 (potassium voltage-gated channel subfamily D member 3)
- KIF22 (kinesin family member 22)
- MIA2 (MIA SH3 domain ER export factor 2)
- MTMR1 (myotubularin related protein 1)
- NFIB (nuclear factor I B)
- NR3C1 (nuclear receptor subfamily 3 group C member 1)
- NR3C2 (nuclear receptor subfamily 3 group C member 2)
- P2RY14 (purinergic receptor P2Y14)
- PATJ (PATJ crumbs cell polarity complex component)
- PDE4DIP (phosphodiesterase 4D interacting protein)
- PDGFRL (platelet derived growth factor receptor like)
- PHC1 (polyhomeotic homolog 1)
- PPFIBP2 (PPFIB scaffold protein 2)
- PPIA (peptidylprolyl isomerase A)
- PPP1R15A (protein phosphatase 1 regulatory subunit 15A)
- PPP6R1 (protein phosphatase 6 regulatory subunit 1)
- PSG1 (pregnancy specific beta-1-glycoprotein 1)
- RAB15 (RAB15, member RAS oncogene family)
- RBCK1 (RANBP2-type and C3HC4-type zinc finger containing 1)
- RERE (arginine-glutamic acid dipeptide repeats)
- RTN3 (reticulon 3)
- SEC63 (SEC63 protein translocation regulator)
- SH3BP5 (SH3 domain binding protein 5)
- STAMBP (STAM binding protein)
- TACC2 (transforming acidic coiled-coil containing protein 2)
- TANK (TRAF family member associated NFKB activator)
- TBC1D1 (TBC1 domain family member 1)
- TBC1D13 (TBC1 domain family member 13)
- TCF12 (transcription factor 12)
- TIMCC (TIM double twin CX3C motif chaperone)
- UBR7 (ubiquitin protein ligase E3 component n-recognin 7)
- URI1 (URI1 prefoldin like chaperone)
- ZNF132 (zinc finger protein 132)
- ZWILCH (zwilch kinetochore protein)
- ZWINT (ZW10 interacting kinetochore protein)
- ZXDC (ZXD family zinc finger C)

Down-regulated or lower (66):
HRH4, GDI2, NIT1, PSORS1C2, CNDP2, RFX5, YWHAE, NUP93, FKBP4, MYDGF, SLC29A1, AP1S1, EML3, ANO2, DSN1, C6orf62, HSPH1, HEBP1, CENPE, CHIC2, CSRP1, LAGE3, GABRA4, IQGAP1, MSX1,
FKBP15, DMAC2L, IGHM, RECK, ADRA1A, SMC1A, CD209, DIAPH1, PLEKHM1, TNFRSF4, QTGAL, PPIG, SLC38A6, ICAM3, CALML5, ZNF586, CALML4, BBS4, KLHL21, CUL9, BSPRY, DYNC1LI2, IL13RA1, CHMP6, GZMB,
BBX, CYLD, NOSIP, NREP, NPEPL1, ACHE, CUL4B, DHRS2, DYRK2, PTK2B, COPS8, ARPP19, PLSCR4, RFX1, ASGR2, DAXX
